Perturbed factor: SMAD4 (DataSet_04_020)
Species: Homo sapiens
Database: KnockTF
Method: differential expression after knockdown or knockout of a transcription factor or cofactor; direction is not given

Most changed genes, in the source's order (500):
ALB, LOC613038, SERPINA1, AKNAD1, AHSG, APOA1, CHRNB4, FGA, AGT, ATP8A1, EPB41L4A, TMEM184A, NOD2, RBMS1, ABCC2, IGFBP1, IGF2, FBLN2, FNDC5, LRRN3, CNTNAP2, ITGAL, IYD, EYA2, SLC9A7,
MACROH2A2, TNFRSF11A, DENND2D, ASZ1, MYBPC2, DNAI1, PEX11A, ESRP2, MS4A13, DDX60, MTTP, XKR9, DNAI7, SEMA3C, DUOX1, GALNTL5, DMRTC2, ERN2, HLF, ARHGEF26, PTGES, RGPD8, ABCA4, CALR3, KLRK1,
LAMC3, PRKCG, CHGB, SOX13, FBLIM1, H2AC4, N4BP2L1, MT1G, PFN2, SLC26A7, TIAM1, ITGA3, EPS8, ZNF415, MAL2, RIC3, A2M, CDH1, NOTCH3, CADPS2, GPR84, SLC5A12, WDR88, TBC1D16, NPAS2,
FAM111B, ARID3C, CXorf49B, CXorf49, TNF, MTNR1A, SKAP1, EFCAB5, FANK1, ST6GALNAC2, KLHDC8A, GAGE2E, CCL27, ZNF763, MYL7, RNF144B, ALOX15, PRSS12, ZNF793, GPX1, ALDH3A2, KLK4, DOCK10, FRMD6, CORT,
CD79B, MMP25, IL12RB1, UPB1, UNC80, BDH1, GIMAP8, SLFN12, C14orf180, MEIG1, POPDC2, ID3, CD274, LOC100128398, KCNE1, CHST13, IQCF3, NANOS1, TNS3, RASGRF1, LAMA4, APC2, JAML, FREM1, SOAT2,
CMKLR1, UNC5C, GABBR2, SCARNA2, CHRNE, CAPN11, FGD5, SYCE1, FAM187B, GLDC, ITGA10, NCCRP1, GPNMB, SMAD4, GNMT, FCER2, AMELX, USHBP1, ADCY9, KDM4C, BOLA1, CALCRL, RASD2, NINL, GABRG2,
GFPT2, TMEM132B, GNAL, CPNE9, GBP4, MNDA, LRFN5, CELP, TRIM60, SLC4A5, FAM180A, TOX, DHRS9, TMEM125, CLCN4, AP1M2, MYH7B, PIPSL, GNA15, CC2D2B, MAGEB3, SP5, HUS1B, DPPA4, AQP7,
HLA-DPA1, TGFB2, MYO3A, IL5RA, EIF5AL1, PDE5A, ABCC9, PDGFRB, SYPL2, CACNB4, ZNF682, MGAM, PRAM1, ABCG2, DUOXA1, MARVELD3, SLC26A9, H2AC20, APOC2, ZNF382, ZNF568, PYDC2, ULK2, LRFN3, TRIML2,
SULT1C4, KRT17, ANKRD6, MT1X, RRAD, ACSM5, RBMS2, MAP2, OSM, TPO, DLGAP3, PROP1, CLDN4, DLGAP2, LPA, NEU4, ZNF488, CHN1, WFS1, OSCP1, PRR9, SPINK4, HIPK4, H2BW1, PDZD4,
BICDL1, GALNT17, TICAM2, MAN1C1, BRSK2, POLR2J2, PRTG, LOC100129138, SUGT1P3, SCNN1A, MOGAT3, C20orf144, PLXNA2, SLAMF9, CD4, IGSF9B, SLC6A2, PDE4D, TLX2, HOXC11, RNF112, SLC25A27, KIT, SH2B2, F2RL1,
MFAP4, KIF5C, SLC9A4, ALX1, ZSCAN4, ADIPOQ, TMPRSS11B, TAS2R13, AKR1B15, RPLP0P2, RTL1, SSPOP, KRT2, PLEKHB1, RASL11A, SOX15, RIMBP3B, ACTC1, MSH4, DNAH17, XAGE1B, ATP8B1, LCN15, EPSTI1, PNCK,
MYLK2, IRX4, NCF1, KNDC1, FAM66C, MYO1A, LRP4, ADAP2, ABHD1, CHRNA10, EPB41L4B, COBL, FARP1, PPFIA4, MAPT, KIF17, TNNI3K, BCHE, LIF, PRSS3, SHD, FBXO32, TBC1D3B, FER1L4, HOXD3,
SCN7A, DUOX2, CRIM1, ZNF503, SYNPO2L, ATP8B5P, MAP7D2, FOXE3, PLPP4, ACCSL, LOC647323, LTA, CNIH2, EML5, MIAT, CYP19A1, FBXO43, SELENOV, PEG10, ACP3, KRT13, CA9, PCDH9, KANK1, HOXD4,
RUNDC3A, C1orf53, GNG7, ZNF660, COL23A1, CD5L, EPHX3, FMOD, WDFY4, MTUS1, SYNE1, SEC14L4, SLC39A5, OSBPL1A, PTPN14, KCNJ16, IGFN1, ADAMTS9, ZNF483, LRRN4CL, PARD6G, KLHL25, OR1F2P, MUC12, ARHGAP44,
B3GNT3, ZNF880, FGL1, TNFSF14, OR51I1, RIMS4, SCN3B, YBX2, HES2, GZMH, GSDMC, PCDHGA9, TAC1, COL6A6, DBIL5P, ANO1, SIGLEC9, ST6GALNAC3, EML1, TMC4, TDRD9, SH2D1A, SCAMP5, NPM2, MLC1,
BMAL2, CYP17A1, MEGF11, B4GALT6, NGEF, GLS2, DSC3, GBA3, HSD11B1, DRC3, GPR156, PKD2, DDX11L9, HHAT, WNT11, PLA2G3, TNFSF13B, ANKRD7, CNGA4, HSPA12A, ANKRD20A3P, USP43, MYO5A, BST1, HFE,
SIK1, JAZF1, TSPAN10, RBM44, LAMA2, FGG, SLC4A4, SLFN13, TP53TG3B, FXYD7, PRSS36, GNAT2, ARMC3, LAIR1, OR2A20P, RGL3, AKT3, ABCB11, PEDS1-UBE2V1, BHLHA15, ESRP1, CLCA1, ATP1A2, DGKG, STON1-GTF2A1L,
TPD52, NID2, NRCAM, TRIM9, BRS3, JAK3, GABRR2, SDC1, KLF7, GCM2, BMP2, MCF2L, SGCE, BAIAP2L2, CRB3, TMTC1, MYBPC3, GOLM1, CCNJL, TRIM54, OIT3, RNF113B, FITM1, DNAJA4, ADAD2,
PADI3, EPHA2, NECTIN4, RGL1, ESPNL, ANK2, FSIP1, IFIT5, SLC1A7, GARIN4, NPY1R, ENPP6, RAPSN, JSRP1, AQP2, CA7, LRRN2, COL8A2, PDZK1, MRGPRE, HAPLN4, NWD1, ARL4C, CIMIP2A, ZNF418,
SLC2A10, CPLX3, DCAF8L1, KIF4B, SPANXB1, VENTXP1, PTGDS, LY86-AS1, PALM3, PLLP, KCNA6, ARHGEF37, RPL21P28, SNORA71B, ELF3, TXK, STBD1, HKDC1, ZNF285, RCAN3, LRRC32, GLRX, ODF2L, PAQR8, KLHDC7B
